# AA-62-XS38_0.1uM

Organism: Homo sapiens
Source: Harmonizome dataset NIBR DRUG-seq U2OS MoA Box Gene Expression Profiles
Set type: drug perturbation
Association: gene-drug perturbation associations by differential expression of gene following drug perturbation
Measurement: gene expression by RNA-seq

Dose=0.1uM, Thioridazine, Dopamine D2 Antagonists targeting DRD2 (Novartis, 5452)

Increased expression (4):
TIMP1, NDUFB7, LSM7, NDUFS7

Link: https://pubchem.ncbi.nlm.nih.gov/compound/5452
